# GSE226249 2 V 8 PIRFENIDONE HUMAN

Organism: Homo sapiens
Source: Enrichr library RummaGEO DrugPerturbations 2025
Set type: genes differentially expressed after treatment with a drug or compound
Resource: https://rummageo.com/

Up-regulated or higher (1347):
AAGAB, ABAT, ABCA9, ABCB1, ABCB11, ABCC5, ABCD3, ABCF3, ABI1, ABL2, ABLIM1, ACAA1, ACACA, ACAD8, ACD, ACE, ACO2, ACP5, ACSL1, ACSS2, ACYP1, ACYP2, ADA, ADAM12, ADAM17,
ADAM23, ADAMTS3, ADAMTSL1, ADD2, ADGRL2, ADIPOR1, AFF1, AFF4, AGL, AGTR1, AGXT, AHCYL1, AHCYL2, AHNAK, AK3, AKAP13, AKAP8L, AKR1C3, ALAS1, ALCAM, ALDH1A1, ALDH1A3, ALDH3A1, ALDH3A2, ALDH5A1,
ALDH9A1, ALKBH5, AMFR, AMIGO1, AMY2B, ANAPC5, ANGEL1, ANKDD1B, ANKFY1, ANKH, ANKRD1, ANKRD13A, ANKRD29, ANKRD37, ANKRD42, ANKRD46, ANO4, ANO6, ANXA2, ANXA4, AOC2, AP1S3, AP2B1, AP2M1, AP3B2,
AP4E1, APBB1IP, APBB2, APCDD1L, APLP1, APLP2, APMAP, APOLD1, APP, AQP11, ARAP2, ARB2A, AREG, AREL1, ARFGEF2, ARHGAP31, ARHGEF12, ARHGEF26, ARHGEF3, ARHGEF35, ARID1A, ARK2N, ARMCX3, ARMH4, ARPC1A,
ASAP1, ASAP2, ASCC2, ASH1L, ASPDH, ASTN2, ATAD2B, ATAT1, ATF6, ATG16L1, ATOSA, ATOX1, ATP10D, ATP11A, ATP1B1, ATP2B4, ATP5F1A, ATP5MC3, ATP6AP2, ATP6V0A1, ATP6V0D1, ATP6V0E1, ATP6V1A, ATP6V1H, ATP9A,
ATRN, AUP1, AXDND1, B3GALNT1, B4GALT1, BACE1, BAZ2A, BCDIN3D, BEND6, BEX2, BHLHE40, BICD1, BLCAP, BLOC1S2, BLTP2, BLTP3A, BMPR2, BNC1, BPTF, BRD2, BRI3BP, BRPF3, BSDC1, BSN, BST2,
BTBD3, C10orf53, C11orf65, C1GALT1, C1orf52, C22orf23, C2CD2L, C2CD3, C3orf52, C6orf62, C6orf89, C8orf58, C9orf78, CA12, CACHD1, CACNA1F, CADM2, CALCOCO2, CALM1, CAMK2D, CAMK2N2, CAPRIN2, CASK, CBFB, CCDC126,
CCDC127, CCDC136, CCDC144A, CCDC152, CCDC32, CCDC69, CCDC93, CCND2, CCNE2, CCNP, CCNY, CCPG1, CD177, CD6, CD63, CD68, CDC42BPA, CDH18, CDH19, CDH6, CDK12, CDYL2, CEMIP2, CEP104, CEP19,
CEP85, CERK, CERS6, CETN2, CFAP36, CFDP1, CHD7, CHD8, CHGB, CHI3L1, CHKA, CHORDC1, CHRFAM7A, CHST11, CHST15, CHSY3, CIAO1, CLCC1, CLCN5, CLEC14A, CLEC16A, CLIC4, CLIC6, CLIP4, CLN8,
CLPTM1L, CLTA, CLTCL1, CMBL, CMKLR2, CMTM7, CMTR1, CNEP1R1, CNGA3, CNIH3, CNKSR3, CNOT11, CNTN3, COG5, COL13A1, COL6A6, COLGALT2, COMMD1, COPG2, COPRS, COQ9, CORO2B, COX17, COX6B2, COX7A2L,
CPE, CPEB4, CPNE3, CPPED1, CPT2, CPXM2, CRACD, CRACR2A, CREG1, CRY2, CRYBB2, CRYL1, CSMD1, CSMD2, CSRNP2, CSRNP3, CSTA, CSTB, CTBS, CTSK, CTSL, CTSS, CTSW, CYB5R1, CYBRD1,
CYFIP2, CYP2U1, CYRIA, CYTH1, DAAM1, DAB2, DACT3, DAG1, DAPK1, DCAF10, DCAF12, DDB1, DDX19A, DDX3Y, DDX55, DENND10, DENND5B, DESI2, DEXI, DGKA, DHRS2, DHRS7, DIAPH1, DICER1, DIP2B,
DIPK2A, DMXL2, DNAJB1, DNAJB14, DNAJB4, DNAJB9, DNAJC1, DNAJC16, DNAJC3, DNAJC6, DNMBP, DOCK5, DOCK7, DOCK8, DOK5, DPCD, DPP4, DPPA4, DPY19L1, DSCAM, DST, DSTYK, DTNA, DUSP14, DUSP3,
DYM, DYNC1H1, DYNLL2, DYNLT5, DZIP1, ECHS1, ECM1, EDARADD, EDEM2, EEF2K, EFR3B, EGFL7, EGFR, EHD3, EIF1, EIF1AD, EIF1AY, EIF2D, EIF3C, EIF4EBP2, EIF5AL1, ELAPOR2, ELL2, ELMOD3, ELOA,
ELOF1, ELOVL1, ELOVL4, ELOVL5, EMB, EMC1, EMC3, EMC7, EML4, ENDOD1, ENO2, ENPP4, ENSA, ENTPD4, EP300, EPB41L5, EPDR1, EPG5, EPHB1, EPOP, EPS15, ERCC6, ERGIC3, ERLEC1, ERMP1,
ERN1, ERO1B, ERV3-1, ETFDH, ETNK1, EXT2, EXTL3, EYA2, EZR, F2RL1, FAIM2, FAM174B, FAM177A1, FAM219A, FAM222B, FAM228A, FAM229A, FAM229B, FAM3C, FAM43B, FAM8A1, FARP2, FAT3, FBN1, FBXL17,
FBXL20, FBXL7, FBXO10, FBXO21, FBXO22, FBXO3, FBXO38, FBXO42, FBXO9, FBXW11, FBXW8, FCRLA, FDFT1, FEZ2, FGD6, FGF13, FHIP2A, FIG4, FKBP15, FKBP5, FKBP9, FLNC, FLRT2, FMN2, FMO3,
FNBP1, FNIP2, FNTA, FOCAD, FOXO3, FPGT, FREM1, FRG2C, FRMD3, FRMD5, FRYL, FTH1, FTL, FUCA2, FUT9, FXR2, FZD4, FZD6, GABRA5, GABRE, GADD45A, GADL1, GALNT10, GAS7, GATA2,
GATC, GCC1, GCH1, GCLC, GCLM, GCNT1, GDE1, GDF11, GDNF, GFOD1, GGA3, GIGYF2, GIPC2, GLB1, GLG1, GLIS3, GLRB, GLS2, GLT8D1, GLYR1, GM2A, GNPTAB, GNS, GOLGA8B, GOLGB1,
GOLM1, GOLT1A, GOPC, GOSR2, GPAM, GPAT2, GPAT4, GPATCH11, GPC4, GPC6, GPHN, GPNMB, GPR107, GPR108, GPR137B, GPR137C, GPR155, GPR176, GPRC5B, GPX3, GRAMD2B, GRB2, GREM2, GSR, GSTM1,
GSTM2, GSTT2B, GTSF1, GUCY1B1, GUCY2F, GXYLT2, GYPE, GYS1, GZMM, H1-0, H2AC6, H2BC21, H2BC4, H3-3B, HABP4, HACD2, HAPSTR1, HARS1, HBB, HCN2, HDAC3, HDLBP, HEATR5A, HEATR5B, HECTD1,
HECTD4, HEG1, HERC1, HERPUD1, HEXB, HEY1, HGSNAT, HIBADH, HIF1AN, HIP1, HIVEP2, HLA-B, HLA-DQB2, HLCS, HM13, HMGCL, HMGXB3, HMOX1, HOMER2, HOXA1, HOXA10, HOXA5, HOXA7, HOXA9, HS3ST2,
HSD17B12, HSPA5, HSPB8, HYOU1, ID2, ID4, IDH1, IDI1, IDS, IFI27L1, IFI30, IFITM10, IFNGR1, IGF2, IGF2R, IGIP, IL17RA, IL17RD, IL27RA, ILRUN, INA, INAFM2, INPP4A, INSYN2A, IPPK,
ISLR, ISM1, IST1, ITFG1, ITGB5, ITIH2, ITLN1, ITM2B, ITPR1, ITPR2, JAK1, JAM3, KANSL2, KATNIP, KAZALD1, KBTBD12, KCNC4, KCNK1, KCTD21, KDM1B, KDM4C, KDM5A, KDM5D, KIAA0319L, KIAA1549,
KIAA1958, KICS2, KIDINS220, KIF13A, KIF1B, KIF21B, KIF3A, KIF3B, KIRREL2, KIRREL3, KITLG, KLC1, KLF12, KLHDC10, KLHL11, KLHL12, KMT2A, LACC1, LAMA2, LAMA4, LAMC1, LAMC2, LARGE1, LARP6, LARS2,
LGI2, LIMA1, LIMK2, LMAN2L, LMBRD2, LMO2, LMO7, LMTK2, LNPK, LOX, LPCAT2, LPIN1, LRBA, LRP6, LRRC4, LRRC57, LSAMP, LTN1, LYN, LYSET, LYST, MACF1, MAGT1, MALL, MAN2A1,
MAP1B, MAP1LC3B, MAP2K1, MAP2K4, MAPK1, MAPK1IP1L, MAPK8, MAPKAP1, MAPRE2, MAPRE3, MARCHF3, MARCHF6, MBOAT2, MBTPS2, MCM3AP, MCOLN2, MCOLN3, MED13L, MEGF9, MEST, METAP1, METTL23, MFAP3L, MFAP5, MFHAS1,
MFSD1, MGAM, MIA3, MICA, MICOS10-NBL1, MICU1, MIGA1, MILR1, MINAR1, MKRN3, MLEC, MMP14, MMP15, MNMIP1, MOCOS, MOG, MPC1, MPP2, MPV17L2, MPZL1, MRAS, MRI1, MSI2, MT1B, MTCH1,
MTFMT, MTOR, MXD1, MXRA7, MYCBP, MYO10, MYO1D, MYO1E, MYO5A, MYO6, MYO9A, MYOM2, N4BP2L1, NAA30, NAAA, NAALADL2, NABP1, NALCN, NAV3, NBAS, NBEA, NBEAL1, NCOA1, NCOA7, NCSTN,
NDFIP2, NDN, NDUFA10, NDUFA6, NECAP1, NEK9, NEO1, NFASC, NFAT5, NFE2L1, NFE2L3, NFS1, NIN, NIPA1, NIPAL1, NIPAL2, NIPAL3, NIT2, NKX3-1, NKX3-2, NLGN4X, NLGN4Y, NLRP2, NMNAT2, NMRK1,
NMT1, NMT2, NNT, NOM1, NOMO1, NOP9, NOTCH2, NOVA1, NPC1, NPIPA8, NPIPB15, NPLOC4, NPTXR, NR3C2, NRBP1, NRP2, NSF, NSFL1C, NT5C2, NTNG2, NTRK2, NTSR1, NUDT2, NUP42, OAF,
OAS3, OAT, OCRL, OGA, OGT, OPN3, OPTN, ORMDL3, OS9, OSBPL10, OSBPL6, OSGIN2, OSMR, OTOA, P3H2, P4HA2, PABPC1, PABPC4, PAG1, PAMR1, PAQR6, PARD3, PATJ, PCBP3, PCDH10,
PCDHAC2, PCDHGA1, PCDHGA10, PCDHGA2, PCDHGA4, PCDHGB4, PCDHGC5, PCMTD1, PCNX2, PCOLCE2, PCYOX1, PDCD11, PDCD6IP, PDE3B, PDPK1, PDPN, PDPR, PDZRN3, PEA15, PELI1, PERP, PEX13, PEX5, PGAP4, PGF,
PGK2, PGM2, PGM5, PHAF1, PHF13, PHF20, PHF21A, PHTF2, PHYKPL, PI3, PI4K2A, PICALM, PIGF, PIGG, PIGH, PIK3C3, PIK3R1, PIP4K2B, PIP4P1, PIP5K1A, PITHD1, PITPNA, PITRM1, PKM, PKP4,
PLA2G12A, PLA2G2D, PLA2R1, PLAGL2, PLCE1, PLCG1, PLCL1, PLEK2, PLEKHA2, PLEKHB2, PLOD2, PLPP4, PLXNA2, PLXNC1, PNMA8A, POFUT1, POLG2, POLGARF, POLR2A, POLR3K, POMGNT1, POMZP3, PON2, PORCN, PPEF1,
PPFIBP1, PPIF, PPM1H, PPM1K, PPP1R10, PPP3CA, PRADC1, PRELID3A, PREX1, PRKCA, PRKCB, PRKCG, PRKDC, PRMT6, PRNP, PROC, PRPS1L1, PRR5L, PRRG1, PRRG4, PSG4, PSMD3, PSMD4, PTDSS1, PTGER3,
PTGES2, PTGFRN, PTPN1, PTPN14, PTPRA, PTPRB, PTPRD, PTPRJ, PTPRR, PXDN, QPCT, R3HDM1, RAB21, RAB22A, RAB3IP, RAB5B, RAB7A, RADX, RALGAPA1, RALGAPB, RALGPS1, RAP2A, RAPH1, RASAL2, RBM18,
RC3H2, RDH5, RECK, REEP1, REEP3, REEP5, REPS1, REPS2, REST, RETREG2, RETREG3, RFLNB, RGS22, RHOB, RHPN2, RIMS2, RIMS4, RIOK3, RIPK1, RIPK4, RIPPLY2, RMC1, RMDN3, RNASE3, RNASEL,
RNASET2, RNF10, RNF11, RNF128, RNF135, RNF14, RNF17, RNF19A, RNF19B, RNF227, RNPEP, RPL39L, RPLP0, RPN1, RPN2, RPRD2, RPS4Y1, RPS6KA1, RRAS2, RRM2B, RSPH3, RSPO4, RTCA, RTN3, RUNX3,
RXRB, S100A11, S100B, SACK1G, SAMD3, SAMD4A, SAMD8, SAMHD1, SARAF, SCARB2, SCD, SCD5, SCFD2, SCGB1D1, SCPEP1, SDF2, SEC14L1, SEC14L2, SEC16B, SEC24C, SEC31B, SECISBP2, SEL1L, SEL1L3, SELENOI,
SELPLG, SEMA4F, SEMA6C, SEMA7A, SENP2, SERINC5, SERPINA1, SERPINB7, SERPINE1, SERPINF1, SERTAD2, SESN3, SFRP1, SFRP4, SGMS1, SGPL1, SGTB, SH2B3, SH3BP5, SH3RF1, SIRT4, SKAP2, SLC13A3, SLC16A1, SLC16A14,
SLC16A2, SLC1A1, SLC22A15, SLC22A5, SLC23A1, SLC25A16, SLC25A30, SLC25A37, SLC25A38, SLC25A4, SLC25A44, SLC25A51, SLC26A4, SLC30A1, SLC30A4, SLC31A1, SLC31A2, SLC35E1, SLC35E3, SLC35F2, SLC35F5, SLC38A3, SLC38A7, SLC39A8, SLC40A1,
SLC41A2, SLC49A4, SLC5A10, SLC5A12, SLC66A3, SLC6A13, SLC6A17, SLC6A4, SLC6A6, SLC6A8, SLC7A6, SLC9A1, SLC9B2, SLCO3A1, SLFN5, SLITRK4, SLN, SMAD7, SMAD9, SMG1, SMG5, SMIM20, SMIM3, SNRPN, SNX19,
SNX29, SNX30, SNX32, SOCS4, SOD1, SOD2, SOWAHD, SPG21, SPIDR, SPOCK1, SPRING1, SPRYD3, SPTAN1, SPTLC2, SPTLC3, SRD5A1, SRD5A3, SRGAP2, SRPRA, SRPX2, SRXN1, SSU72, ST3GAL4, STARD7, STARD8,
STIM1, STIMATE, STMN4, STOX1, STPG1, STRIP2, STX12, STX3, STXBP1, STXBP5, STXBP6, SULT1C4, SUPT6H, SURF1, SYBU, SYNE2, SYNRG, SYT14, SYT15B, SYTL4, TAB3, TAC4, TACC1, TADA2B, TANC2,
TAX1BP1, TBC1D1, TBC1D10C, TBC1D13, TBC1D16, TBC1D4, TBC1D5, TBC1D7, TBCK, TBX18, TCAF1, TCF19, TCTN3, TDRKH, TECRL, TECTB, TENM3, TENT5A, TEP1, TERF2, TERF2IP, TESK2, TEX2, TGM2, THADA,
TIMP1, TIMP3, TIPE3, TJP2, TLR4, TM2D1, TM2D3, TM9SF2, TMCO1, TMED10, TMED4, TMED5, TMEM120B, TMEM127, TMEM131, TMEM132B, TMEM132E, TMEM144, TMEM151A, TMEM154, TMEM163, TMEM170B, TMEM179, TMEM181, TMEM192,
TMEM200A, TMEM225B, TMEM229B, TMEM245, TMEM252, TMEM263, TMEM38B, TMEM41B, TMEM42, TMEM50B, TMEM59, TMEM68, TMEM87B, TMEM9B, TMTC2, TMX4, TNFRSF10B, TNFRSF10D, TNIK, TOMM34, TOR1AIP2, TOR3A, TP53INP1, TPD52, TPMT,
TPRG1L, TPST1, TPTE, TRAPPC10, TRAPPC11, TRAPPC3, TRAPPC4, TRIM2, TRIM25, TRIM58, TRIM66, TRMT9B, TRNAU1AP, TRNP1, TSC22D2, TSHZ2, TSPAN3, TSPYL1, TSPYL2, TTBK2, TTC14, TTC27, TUBA1C, TUFT1, TUNAR,
TUSC2, TUT7, TXNRD1, TYW1B, TYW2, UAP1, UBAP2, UBB, UBE2D4, UBE2J1, UBE3B, UBE4B, UBFD1, UBIAD1, UBL3, UBL5, UBN1, UBR1, UBR3, UBR4, UBXN2B, UCHL1, UCHL3, UFSP2, UHMK1,
ULBP2, ULBP3, ULK2, UNC13B, UNC5B, UNG, UQCC6, USB1, USP32, USP9X, USP9Y, UST, UTY, VAMP8, VAPB, VCAN, VCP, VIM, VLDLR, VMA12, VPS13B, VPS13C, VPS13D, VPS16, VPS26B,
VPS39, VPS45, VPS4A, VPS50, VPS53, VSIG2, VTI1A, VTI1B, WARS2, WASF3, WDFY3, WDR11, WDR26, WDR37, WDR7, WDR97, WIPF2, WIPI1, WNK1, WNK4, WNT5B, WRN, WSCD1, XPNPEP1, XPNPEP3,
XYLT1, YIPF1, YIPF6, YKT6, YPEL5, YRDC, ZBTB43, ZC3H6, ZCCHC14, ZDHHC11, ZDHHC14, ZDHHC17, ZDHHC3, ZDHHC5, ZDHHC9, ZFC3H1, ZFR2, ZFY, ZFYVE1, ZFYVE26, ZFYVE9, ZHX3, ZIC1, ZKSCAN1, ZNF160,
ZNF229, ZNF260, ZNF285, ZNF346, ZNF367, ZNF391, ZNF516, ZNF525, ZNF528, ZNF654, ZNF672, ZNF705G, ZNF711, ZNF727, ZNF730, ZNF778, ZNF793, ZNF846, ZP3, ZRANB2, ZSWIM6, ZZEF1

Down-regulated or lower (1283):
IL31RA, CDYL, LMOD3, LCMT2, PSMC3IP, ARPC2, NLGN3, LRRN1, SAMD9L, C12orf75, SAFB, C4orf17, KCNIP1, ZNF382, DPT, NEURL1B, SCAMP5, NTF3, ZEB2, RIMS1, CHRDL2, ANO3, KMT2E, PAX6, RASL11B,
C17orf67, DDX39B, LRRC8D, RASIP1, GSAP, SLC16A7, EGF, BMAL1, IL18R1, PRPH2, HNRNPM, SUMO2, CHRAC1, TCF12, ZNF608, ZNF551, PRDM8, CXCL10, DOCK11, BMF, FGL2, FILIP1L, ARHGAP22, ITFG2, PSRC1,
CC2D2A, GLIPR1, CHL1, PRR3, ARHGDIB, U2AF1, IFI44L, HSP90B1, LIFR, NLGN1, DOCK2, SNX9, HDIP1, E2F8, CFLAR, NPHP3, MEX3A, TMEM123, CORO6, ARSI, TTC39C, TCF21, TFPI2, RASSF2, RIPOR3,
CDK11A, MDM4, GLDC, CRYAB, ST6GALNAC3, TSPAN12, GPRC5A, CTNND1, EPB41L2, TRIM56, HYI, GLB1L, TIMM10, NUDT19, NCAM2, FIBIN, TCTA, KDM2B, HRC, IVNS1ABP, SPHKAP, EREG, CNTROB, SLC24A5, SLC45A3,
AZIN2, MAPK10, GATB, PRDX2, TNFAIP3, PNPLA4, HAUS4, TWSG1, MOXD1, SLFN11, PDE4D, XRCC1, HR, ABI2, CUTA, GBGT1, MRPL11, FLRT3, MTA2, TACC3, BRIP1, EDN1, ITM2A, B4GALT4, TCEA3,
ALPL, KCNH5, SERBP1, CAV1, BCKDHB, TMEM60, CLDN11, MRPS6, N4BP2, SIK2, CDK7, PER3, EPHA5, WWC1, FOXP1, MGARP, AP3M2, FBN2, TPM4, HNRNPLL, G0S2, PLAT, NKD2, IFT81, FLOT2,
TGFBR3, CFAP251, CPNE7, MYL6B, SEMA3A, METTL13, B3GNT5, RAP1GAP2, RAB3IL1, KIF14, PACSIN3, TMOD1, MYCT1, MRPL54, SEMA5A, ANXA6, LMNTD1, LDHD, MATN3, GPCPD1, SOAT1, ESPL1, SNX16, PRH1, NEK11,
TSPYL5, DBNDD2, DLL4, KCNA3, B3GALT2, ZBTB12, RBPMS2, LDB3, MDFIC, DEPDC1, PIMREG, MAP4K3, TMEM238, NRG1, PLK2, BMP2, CEBPZOS, NPTX1, EDA2R, ETV4, SLC22A4, GREM1, RAB38, BMP4, DPY19L3,
NUDT4, MAML2, RBPMS, PRG2, SPATS2L, NIF3L1, IQGAP2, SMIM43, BRD8, PYURF, AFTPH, RNASEH1, TLCD3A, OLFML3, HSD17B2, NDUFS2, WNT10A, TLL1, PSPC1, BCL11B, VWA5A, LRRTM4, TAGLN2, DZIP1L, MYD88,
THOC2, CXCL1, ERVH48-1, H2AZ2, MED22, IRS1, TXNDC15, H3C7, THRB, LENG9, BOC, NFE2L2, JPH2, BEND4, RGS18, TRIP13, ARL4A, PDE4B, USP18, CRTC3, LGALS4, DNAJC17, ASB2, STEAP1, TNFRSF11A,
PLIN2, CYTIP, MCM7, CHD3, RAPGEF3, DAXX, POGLUT3, PTCH1, KLF6, COPS6, TARS3, DPF3, ACKR4, SMIM19, SGK1, VPS11, LEPROT, CCNB1, PRXL2B, USP25, UQCC2, WIPF1, KIF18A, PPFIA2, SLC15A4,
SMAGP, FAM43A, IRAK3, THUMPD2, PHLDA1, CABLES1, LRRK2, INPP5D, SCARA3, RELL2, PSD3, ZFYVE19, NDE1, KIF18B, UIMC1, SH3TC1, SHISA3, STMN1, MLPH, NOG, TTC32, TFAP2C, RBFA, SPSB1, SSTR1,
SYT1, TUBB, CENPV, SNCAIP, NDP, LRRC34, SVBP, LRRC15, LCLAT1, AK5, UBAC2, HHEX, MAFF, MIPEP, MSL3, GABRB3, ALDH6A1, SLITRK6, RHOBTB3, PHETA2, TMEM217, WWTR1, FGFBP3, CCDC9B, CAV2,
ILK, CGAS, CLEC1B, SLC38A5, AURKA, GNAI3, CISH, IL33R, FOXQ1, SYCE1, BSCL2, RAD51D, AP1S2, HNRNPF, LCORL, NFYC, KDSR, PRKAA1, UGDH, ERMN, CNTRL, GAP43, BMPER, PEF1, HDAC6,
DBF4B, UHRF1, COA5, ATOH8, CCDC51, PER2, NCF2, KCTD7, G2E3, ZNF100, CST2, HTR1B, AMMECR1, CADPS, PITPNM3, ZNF718, KCTD14, TNNC1, PAQR8, MRPS18B, PATZ1, CPT1A, YBX3, TP53BP2, SPRY1,
C1RL, OR8D1, LIN7A, CCN3, SURF6, PGAM4, MARCKS, DESI2, IGFBP4, ABCA6, TEK, TMEM141, RPIA, CACNB3, ZNF618, ZNF586, CRISPLD2, TRIM55, DCN, TOX2, BDKRB2, NHSL1, PLBD1, UCN2, FOXM1,
EHBP1L1, NFATC4, CCL2, PPCDC, ANAPC15, PIBF1, GJA1, GNAI1, NBPF3, PDE3A, ABHD17C, STEAP3, TMEM158, NSD2, LPIN2, RAD51, HSD17B6, BUB1B, ARHGAP9, PTPRU, TMEM39A, RPS6KA6, TBXAS1, SMARCA1, AKR1A1,
CTSC, IRF9, EGFLAM, COL14A1, ZCCHC8, TRAF3IP2, TRIM47, PBX2, CD4, SAPCD2, DEMA1, TRPC3, PRL, LACTB, RCHY1, CITED4, SYNPO2, ZFP36L2, ERAP2, RBMS1, FOXF1, ABCB4, GSTM3, STC2, CTNNA2,
APOL2, PDGFRA, CRYBG1, TPGS2, AREG, GTF2H2, PTN, DTX3, COL7A1, LRIG3, PARP14, PRKD1, FGF1, STEEP1, TOE1, LXN, HERC4, MSTN, GALNT3, LDLR, RTL8B, ING3, TMPRSS11D, SLC7A14, PPP1CB,
SPOCD1, GJA3, SMOC1, GCNT2, KLHL5, BIRC5, VASP, SLC25A29, TFG, PROC, LYPD1, PRRX1, CCDC18, VAT1L, F2R, ZSCAN12, HNRNPDL, DNAAF3, DHFR, CCDC50, LHFPL2, ELOVL2, HSD17B11, EIF2S3B, DUSP10,
GLYAT, TMEM168, BRINP3, CAVIN2, WFDC1, ABCC4, CYP2S1, PMM2, ARHGAP42, DDX39A, PDE10A, PTBP3, GPSM2, ITGAE, ENO1, ENOX1, PNMA2, ZNF830, CREBZF, EEF1AKMT3, PDK4, BTN3A1, BCL2L2, ATP8B3, TBC1D8,
EBI3, DENND2A, FAM107B, HDAC4, MAOB, ECEL1, RARG, RANBP1, RSPO3, MAMSTR, NAIP, CEP126, ANXA3, RTL6, CDKN2C, ARHGAP6, ERGIC1, MTURN, HDGF, SPAG5, RGS17, SASH1, ABCB6, TIPARP, EFS,
FRMD4A, NUDT1, RCAN2, CDCA7, SERPINB1, BANK1, PALMD, TMEM100, ADORA2B, RASD2, APIP, RBM3, ATP8B4, ZRSR2, HOXB7, MYL6, GBE1, PTX3, IL1B, INMT, GLI3, DZIP3, FAM167A, FLOT1, AKR1C1,
TIMELESS, GNAZ, PLPP3, ADAMTS5, SPIN4, ANKRD10, GABBR2, FAM86B1, DIXDC1, MKX, NBPF8, ZNF783, GDF10, SINHCAF, EMP3, ITGA1, RGCC, PXYLP1, ELFN2, UPP1, TMEFF2, MED11, RAET1E, EID1, CHML,
TIPE1, CISD3, INO80C, SIX1, HDHD5, RWDD2B, SCRN3, SORL1, C20orf96, MTMR6, PKN3, CLDND1, NBPF26, PPP4R1, NEXN, SLC8A1, PCSK5, C4orf46, EVA1A, HNRNPH3, SCN7A, TMEM200C, ITGA10, GSTT1, ARHGAP28,
SLC39A1, BMP5, DTX3L, MMD, SPRED3, IKBKB, SEMA3E, CENPO, RBBP4, GPR15, SPON1, RPS4X, ZCCHC3, NES, CCZ1B, PTMA, SPATA13, ZBTB26, TM6SF1, THNSL2, C10orf143, ZNF689, FGD4, TCOF1, SMIM10,
DCTN2, GAL3ST4, HOXB8, SALL1, CAMK2N1, TFPI, TBC1D3D, DDX51, USP13, TMTC1, TRMT5, MYH11, SERPINB6, CGREF1, LURAP1L, NICN1, KCNJ8, HNRNPCL4, PRKCSH, LGALSL, LRRC2, POLI, ARHGAP20, CALB2, GSTO2,
NUCKS1, ALG13, POSTN, ZNF512, RUNX2, CYTL1, SLC19A1, PLP2, PHF19, MTHFD1L, GANC, SELENOW, GRPR, RALGPS2, TCIM, KIF22, IGF2BP3, SMARCAL1, NECTIN3, SLC50A1, BDKRB1, ZNF343, EXO5, ACOT2, PRSS51,
GPR85, SOCS2, GNB3, KIF23, TNFAIP6, RGMB, FJX1, MAPDA, ALDH1B1, SHTN1, LRIG1, ZNF212, SAMD10, ADA2, KBTBD7, DDIT4L, FUS, MAT2A, MYOCD, WSB1, SOX9, DKK2, SEPHS1, BANF1, XG,
NEK2, CD200, SAMD5, HTR2A, EML1, GULP1, WASF1, PDCL3, SLC24A3, MATN2, HIF1A, STING1, SETDB2, APCDD1, IGF1, PLSCR1, LONP1, EXT1, DNER, CREB3L2, TMEM108, TNFRSF11B, CSRP2, ACVRL1, ETS2,
SNTB1, ATE1, PDZK1, CLMB, LOC102724428, SEPTIN6, SNUPN, CTDSPL, FBLN7, TEAD3, TMCO4, UBASH3B, MAPKAPK3, C5orf24, SLC4A7, ARPIN-AP3S2, PXMP2, DOCK1, TNFRSF1B, UBE2N, IRAG1, CXCL12, STAT5A, WDFY1, PELI2,
LUC7L, LIAT1, EYA4, DBNDD1, CDKL1, MCM3, MARVELD2, IL24, METAP1D, IL4R, PRC1, NCKAP5, ZNF334, TRIM65, PCIF1, RNF150, FCMR, MTMR2, KAT5, TMEM71, MSRB3, CCNF, NID2, ANXA11, DNAH5,
SLC25A15, RAI1, ZNF587B, SIGLEC15, SLC39A6, SPESP1, TMEM176B, MYEOV, TRPC6, JCAD, MTMR11, MMP1, ZFX, ANKRD28, AAAS, CD55, MMUT, QTRT2, SLC43A1, IL7, NTPCR, ZNF585B, SMAD3, CCDC102B, KIFC1,
CYREN, GFUS, METTL1, SEC14L3, RNF222, DONSON, TMX3, DEDD, PMS1, HOXB5, PRSS12, IRF1, FNBP1L, CDK4, PLK1, DRAM1, BLK, NR1H3, IRAK1BP1, MACROH2A2, PFDN5, RNASEH2A, ADGRB3, RBMXL1, SNRK,
PHKB, RNLS, PENK, BUB3, TTLL6, ANGPT1, NUBP2, KCNK6, C14orf132, APOBEC3C, GNB4, C1QTNF5, VASH2, PID1, ARSJ, COL4A6, KMT5B, CCDC3, CHRDL1, POLR3D, TM4SF1, KDM8, ZNF519, PTGS1, SOX4,
PDAP1, CARD16, SLC38A4, ZNF521, IQGAP3, TNFSF15, ABCC9, FGF7, RNF5, OSER1, ZBTB10, BMPR1B, COXFA4, SLC36A4, BDNF, CFH, TP53, EPB41L3, CADM1, FOXF2, LMNB2, CLU, GAREM1, TMEM65, AARS1,
IHO1, INHBA, HNRNPUL1, CDC20, ZYG11A, RGS9BP, SHC4, SOCS3, CHRNB3, SYNM, ARL17B, PDE7B, PLAU, CCDC125, NEFM, FSD1, CENPM, KIF2C, CCNA2, NR4A2, NETO2, FRMPD4, KRR1, SERTAD4, KSR1,
FST, PCF11, APOBEC3G, VAMP4, S1PR1, KCNH1, SECTM1, CXCR6, LRRN3, PBX1, FOXD4L1, ADGRG6, MLH1, ZNF518B, HNRNPA1, PARP3, CLDN1, SPECC1, AIMP2, SLC43A3, HAPLN1, PDGFD, MYPN, NCAPG2, MB21D2,
DIS3L, ZNF80, IL7R, SIPA1L2, DRC8, RBM7, HSBP1L1, SLC7A2, WASHC2C, RPL9, TIGD7, C11orf68, TRABD2A, LRRC46, PLEKHH2, UGCG, RASSF1, ACAA2, KIF20A, DDB2, COMMD2, KRTAP2-3, YAP1, ADARB1, HAS2,
FLII, ITPRID2, WDR54, DTX4, CLIP1, SOCS5, LRRC42, DUT, METTL21A, RND3, LY6G5B, CEP57, GALNT18, FBXL2, IMPACT, ZNF438, ENPP6, FANCE, CAMK4, LYZL1, FGFR1, KDELR3, DOCK4, NEDD9, KCNF1,
RELN, CTBP2, ACAD11, TOX, AVPI1, RIN2, RAB42, CD1D, HIRIP3, MMACHC, KCNJ2, NBPF1, PRKCI, CASP4, SEMA6D, COLEC10, GSTM5, LMNB1, MBTD1, RFX5, ZNF239, SFMBT2, HNRNPL, FBLL1, UBE2E1,
WEE1, PLN, FIS1, SERPINE2, NUDT21, ANGPTL2, OSBPL3, DNAJC22, RNF145, CDH13, USP44, LPXN, MYG1, UBXN8, STAT5B, RAET1G, TENT5C, CPNE2, NEK3, SOCS1, WNT5A, MAN1A1, ITPRIP, FGF5, DHX58,
IKZF4, DMD, HSPA2, FGF10, PAFAH1B3, NDRG4, PTPN20, PHF23, TRPA1, LAPTM4A, STS, COL8A1, ZNF22, FAM13A, TBL1X, RAB3D, ZFPM2, JUP, EDNRA, MCAM, EXPH5, CEP89, ZBTB1, DALRD3, ASXL1,
TNFAIP2, DNMT3A, MCUR1, YJU2, RIPOR2, MLKL, TMEM106A, CDC25C, ZNF655, MDM2, MEIS1, DPYSL3, S100A10, ADPRHL1, PRKG2, CCN4, PTTG1IP, PCDH9, CDCA3, PDIA4, DENND1A, CSGALNACT1, CCNB2, NTN4, ENO3,
TRAF5, UBTF, ZNF785, CENPK, KCNE4, CDK2, RAB29, SHISAL1, BNC2, IGFBP7, TSLP, TRIM5, IKBIP, TDRD1, ZNF266, YY1, TBX4, AHR, ARHGEF25, ZC3H7A, HMGN3, ZNF383, SRGN, IGFBP5, CFAP300,
LUM, STOM, CIART, ZNF33B, LBR, ZNF436, SMARCD3, MAZ, GAB2, ZNF532, ACTG2, SFXN2, ZBTB38, TCP11, CNTNAP3B, STAT6, ECHDC3, STK32B, ARL6IP5, GPR68, ALS2CL, ACAD9, TMEM200B, MPP4, FOSL1,
PHF10, SEPTIN2, LRRC37A2, FAM169A, NTM, IL16, AP4M1, IL1R1, AGPAT4, PDGFRL, ANP32E, EDNRB, PIGY, LIF, RRS1, APBA1, ZNF660, WDR91, COQ2, CTSZ, WIPF3, PLS3, IFI16, FAM180A, DES,
CD82, FASN, MINDY4, TROAP, MFSD6, AGA, THOC5, ADGRE5, ARAP3, SNX17, TLDC2, CHN1, AFF3, GLI1, SCN4B, GBP2, RASL11A, PIR, GNG11, DSG2, FOXE1, IL15, KCNMA1, PUDP, LDB2,
MFAP2, FANCC, CYB5R2, DNALI1, RPL10A, DOCK9, GRIA4, GTSE1, USP46, HDAC1, CRY1, CALHM2, JAM2, PSMB8, ZNF605, EWSR1, SAMD12, TSPOAP1, PKIG, INSIG1, SH2D5, H3-7, GALNT5, CEP70, CASP1,
TRERF1, KIF5A, PPRC1, RCC2, RASSF3, ADGRG1, ZMYM3, NRM, MRPL36, TGFB1I1, TBX3, S1PR3, STAMBPL1, PMAIP1, KIAA1671, WNT16, CMTM3, XAF1, STK17B, SCN3A, ERMAP, STT3A, TNFRSF19, RASA2, NEFL,
SYTL2, KYNU, GYG2, F2RL2, PARP8, P4HA3, ADAMTS1, CSNK2A3, FBXO4, UBE2C, LANCL2, RBL2, ZEB1, RASA3, PRR13, SACK1D, GK, SOS1, LPAR1, PCDH18, ZBTB2, TSPYL4, KCNK2, NID1, PPARGC1A,
TCF7L2, DIRAS3, RNF152, SCN2B, TPX2, MGAT5, PARP9, DUSP12

Study: GSE226249
